Gene list: MGS387 Human biceps male v female GSE28998
Species: Homo sapiens
Database: Enrichr library SysMyo Muscle Gene Sets
Study: GSE28998
Set type: genes differentially expressed in disease samples or models against controls
Resource: http://sys-myo.rhcloud.com/

Up-regulated or higher (67):
- AC005523.2
- ALPK2 (alpha kinase 2)
- SPATA4 (spermatogenesis associated 4)
- CFAP298-TCP10L (CFAP298-TCP10L readthrough)
- ARHGAP6 (Rho GTPase activating protein 6)
- SH2D6 (SH2 domain containing 6)
- KDM6B (lysine demethylase 6B)
- BCL10 (BCL10 immune signaling adaptor)
- ZNF273 (zinc finger protein 273)
- RP11-69I8.2
- SHISA4 (shisa family member 4)
- FBP2 (fructose-bisphosphatase 2)
- S100A4 (S100 calcium binding protein A4)
- VPS13A (vacuolar protein sorting 13 homolog A)
- S100A6 (S100 calcium binding protein A6)
- DNTTIP2 (deoxynucleotidyltransferase terminal interacting protein 2)
- DDX3Y (DEAD-box helicase 3 Y-linked)
- EIF4E (eukaryotic translation initiation factor 4E)
- BHMT2 (betaine--homocysteine S-methyltransferase 2)
- CXCL2 (C-X-C motif chemokine ligand 2)
- SLC39A1 (solute carrier family 39 member 1)
- FGD4 (FYVE, RhoGEF and PH domain containing 4)
- HNRNPC (heterogeneous nuclear ribonucleoprotein C)
- INSIG1 (insulin induced gene 1)
- RPS4Y1 (ribosomal protein S4 Y-linked 1)
- KATNA1 (katanin catalytic subunit A1)
- SLC12A2 (solute carrier family 12 member 2)
- APTX (aprataxin)
- USP9Y (ubiquitin specific peptidase 9 Y-linked)
- KDM5D (lysine demethylase 5D)
- DEPP1 (DEPP autophagy regulator 1)
- IRX3 (iroquois homeobox 3)
- GAA (alpha glucosidase)
- RBMY2TP (RNA binding motif protein Y-linked family 2 member T, pseudogene)
- C8orf33 (chromosome 8 open reading frame 33)
- WFDC8 (WAP four-disulfide core domain 8)
- ACSS1 (acyl-CoA synthetase short chain family member 1)
- RP5-1021I20.1
- ANO5 (anoctamin 5)
- FOSB (FosB proto-oncogene, AP-1 transcription factor subunit)
- ROBO1 (roundabout guidance receptor 1)
- THBD (thrombomodulin)
- CASTOR3P (CASTOR family member 3, pseudogene)
- RLIG1 (RNA 5'-phosphate and 3'-OH ligase 1)
- PUM3 (pumilio RNA binding family member 3)
- GTF2E1 (general transcription factor IIE subunit 1)
- SPSB1 (splA/ryanodine receptor domain and SOCS box containing 1)
- UTY (ubiquitously transcribed tetratricopeptide repeat containing, Y-linked)
- MEG8 (maternally expressed 8, small nucleolar RNA host gene)
- PRKG1 (protein kinase cGMP-dependent 1)
- CCDC127 (coiled-coil domain containing 127)
- GEM (GTP binding protein overexpressed in skeletal muscle)
- IL6R-AS1 (IL6R antisense RNA 1)
- ANXA2 (annexin A2)
- HECTD2 (HECT domain E3 ubiquitin protein ligase 2)
- HSPB8 (heat shock protein family B (small) member 8)
- EIF1AY (eukaryotic translation initiation factor 1A Y-linked)
- RRAD (RRAD, Ras related glycolysis inhibitor and calcium channel regulator)
- COMMD10 (COMM domain containing 10)
- CYP4X1 (cytochrome P450 family 4 subfamily X member 1)
- CTD-2083E4.7
- TTTY14 (testis expressed transcript, Y-linked 14)
- MUTYH (mutY DNA glycosylase)
- GBE1 (1,4-alpha-glucan branching enzyme 1)
- ARC (activity regulated cytoskeleton associated protein)
- OAT (ornithine aminotransferase)
- BTBD1 (BTB domain containing 1)
